Organism: Homo sapiens
Source: Harmonizome dataset Tahoe Therapeutics Tahoe 100M Perturbation Atlas
Set type: drug perturbation
Association: gene-drug perturbation associations by differential expression of gene following drug perturbation
Measurement: gene expression by RNA-seq

Increased expression (100):
- FN1 (fibronectin 1)
- PITPNC1 (phosphatidylinositol transfer protein cytoplasmic 1)
- GPC6 (glypican 6)
- VIM (vimentin)
- FMN1 (formin 1)
- HIVEP3 (HIVEP zinc finger 3)
- SERPINE2 (serpin family E member 2)
- ASPH (aspartate beta-hydroxylase)
- IGFBP3 (insulin like growth factor binding protein 3)
- IFI16 (interferon gamma inducible protein 16)
- NPC1 (NPC intracellular cholesterol transporter 1)
- ACTG1 (actin gamma 1)
- SFTPA2 (surfactant protein A2)
- GAPDH (glyceraldehyde-3-phosphate dehydrogenase)
- VGF (VGF nerve growth factor inducible)
- ACTN1 (actinin alpha 1)
- CUX1 (cut like homeobox 1)
- PFKFB4 (6-phosphofructo-2-kinase/fructose-2,6-biphosphatase 4)
- MDGA2 (MAM domain containing glycosylphosphatidylinositol anchor 2)
- SETBP1 (SET binding protein 1)
- PARVB (parvin beta)
- APP (amyloid beta precursor protein)
- S100A6 (S100 calcium binding protein A6)
- WWTR1 (WW domain containing transcription regulator 1)
- TIMP3 (TIMP metallopeptidase inhibitor 3)
- MAGI2 (membrane associated guanylate kinase, WW and PDZ domain containing 2)
- NAV1 (neuron navigator 1)
- HILPDA (hypoxia inducible lipid droplet associated)
- TNNC1 (troponin C1, slow skeletal and cardiac type)
- ENO1 (enolase 1)
- PGK1 (phosphoglycerate kinase 1)
- BACE2 (beta-secretase 2)
- FRMD4A (FERM domain containing 4A)
- ITPR1 (inositol 1,4,5-trisphosphate receptor type 1)
- ZMYND8 (zinc finger MYND-type containing 8)
- SEPTIN9 (septin 9)
- NAV2 (neuron navigator 2)
- PLOD2 (procollagen-lysine,2-oxoglutarate 5-dioxygenase 2)
- MACF1 (microtubule actin crosslinking factor 1)
- LMNA (lamin A/C)
- PTGS2 (prostaglandin-endoperoxide synthase 2)
- STAT3 (signal transducer and activator of transcription 3)
- TM4SF1 (transmembrane 4 L six family member 1)
- ITPR2 (inositol 1,4,5-trisphosphate receptor type 2)
- AHNAK (AHNAK nucleoprotein)
- PPFIA4 (PPFI scaffold protein A4)
- CENPF (centromere protein F)
- POLR2A (RNA polymerase II subunit A)
- ERO1A (endoplasmic reticulum oxidoreductase 1 alpha)
- NPAS2 (neuronal PAS domain protein 2)
- TANC2 (tetratricopeptide repeat, ankyrin repeat and coiled-coil containing 2)
- ZYX (zyxin)
- ICAM1 (intercellular adhesion molecule 1)
- AFAP1 (actin filament associated protein 1)
- AKAP12 (A-kinase anchoring protein 12)
- ZSWIM5 (zinc finger SWIM-type containing 5)
- SIPA1L1 (signal induced proliferation associated 1 like 1)
- PHC2 (polyhomeotic homolog 2)
- SPTBN1 (spectrin beta, non-erythrocytic 1)
- PRKRIP1 (PRKR interacting protein 1)
- TMTC2 (transmembrane O-mannosyltransferase targeting cadherins 2)
- A2M (alpha-2-macroglobulin)
- PABPC1 (poly(A) binding protein cytoplasmic 1)
- MTHFD1L (methylenetetrahydrofolate dehydrogenase (NADP+ dependent) 1 like)
- PALM2AKAP2 (PALM2 and AKAP2 fusion)
- OSMR (oncostatin M receptor)
- ARFGEF3 (ARFGEF family member 3)
- LAMB1 (laminin subunit beta 1)
- JMJD1C (jumonji domain containing 1C)
- DDIT4 (DNA damage inducible transcript 4)
- ACTN4 (actinin alpha 4)
- TMEM178B (transmembrane protein 178B)
- RERE (arginine-glutamic acid dipeptide repeats)
- SMYD3 (SET and MYND domain containing 3)
- RASA3 (RAS p21 protein activator 3)
- ASAP1 (ArfGAP with SH3 domain, ankyrin repeat and PH domain 1)
- PCDH7 (protocadherin 7)
- TNRC6B (trinucleotide repeat containing adaptor 6B)
- PHLDA1 (pleckstrin homology like domain family A member 1)
- SSH1 (slingshot protein phosphatase 1)
- CLMN (calmin)
- LEF1 (lymphoid enhancer binding factor 1)
- LARGE1 (LARGE xylosyl- and glucuronyltransferase 1)
- LGALS3 (galectin 3)
- SHROOM4 (shroom family member 4)
- SEMA3A (semaphorin 3A)
- BHLHE40 (basic helix-loop-helix family member e40)
- INPP5F (inositol polyphosphate-5-phosphatase F)
- CLIC4 (CLIC family member 4)
- IGF2BP3 (insulin like growth factor 2 mRNA binding protein 3)
- PTPRG (protein tyrosine phosphatase receptor type G)
- PPFIBP1 (PPFIB scaffold protein 1)
- MYO1E (myosin IE)
- PHF21A (PHD finger protein 21A)
- PYGL (glycogen phosphorylase L)
- PXMP2 (peroxisomal membrane protein 2)
- NEDD4L (NEDD4 like E3 ubiquitin protein ligase)
- BRIP1 (BRCA1 interacting DNA helicase 1)
- STAU1 (staufen double-stranded RNA binding protein 1)
- TPM4 (tropomyosin 4)

Decreased expression (100):
HSP90B1, RPL37A, NBAS, IMMP2L, TMSB10, RPS12, INPP4B, GOLGA4, COPA, HSPA5, CDC73, CALR, RBMS3, KMT2E, FYN, PTK2, KDM5B, RNF145, MRPS6, RPS3, CPEB2, SREK1, P4HB, CD109, BRWD1,
FBXO42, REV3L, NAV3, NDRG1, RBM25, TFG, RPLP2, SAMTOR, RUNX1, MDM2, PNISR, TNPO3, KMT2C, PIAS2, RBPJ, RFX7, PCBP2, HSPG2, BIRC6, LNPK, SFPQ, HSP90AB1, CALU, ZNF638, PDE10A,
NEGR1, SEM1, PPM1D, IL1RAPL1, RNF150, CCNL1, FTH1, PDIA4, RPL30, UBE2D3, NAP1L1, CALM1, ZFC3H1, MBNL2, CDK8, KCNQ5, GARS1, RBM26, UBA6, HYOU1, RPL26, ASCC3, WDR43, ETNK1, TTC3,
COG5, MEF2A, LHFPL6, HNRNPH1, CTTNBP2, TMEM263, PFN1, RBFOX2, UBR5, HYCC1, SNX13, RPS13, RTN4, SCARB1, P4HA1, SNTB1, EBF1, TMF1, UTRN, FAM120A, RPS29, SAR1A, PDE4D, RPL35, RBM39

Set: Minodronic acid_C32
Minodronic acid perturbation in C32 cell line (Tahoe Therapeutics)
